Organism: Homo sapiens
Source: Enrichr library LINCS L1000 Chem Pert Consensus Sigs
Set type: genes differentially expressed after treatment with a drug or compound
Resource: https://maayanlab.cloud/sigcom-lincs/#/Download

Up-regulated or higher (248):
ABCA2, ABCB6, ABHD4, ACKR3, ADGRG2, ADGRG6, ADM, AHNAK2, AHSA1, AKR1B10, AKR1C1, AKR1C2, AKR1C3, ALDH1A1, ALDH3A1, ANXA1, ANXA5, ARTN, ASPN, ATP6V1D, AUTS2, BAG3, BAX, BEX3, BHMT2,
BMP2, BMP6, BMX, BPGM, BSG, CA12, CA2, CACYBP, CADM1, CAPRIN1, CARD10, CAV1, CAV2, CAVIN1, CCDC86, CD14, CD163, CDA, CDC42BPB, CDV3, CEACAM6, CES1, CHORDC1, CHST15, CIAPIN1,
CITED2, CKAP4, CLEC2B, CLIC4, CLIP2, CLTB, COXFA4L2, CRELD2, CRISP3, CTSK, CTSZ, CX3CR1, CXCL8, CYP24A1, DDX21, DKK1, DMBT1, DNAJA1, DNAJB1, DPEP1, DUSP5, ECM1, EEF1A2, EGF, EML1,
EPHX1, FADS1, FADS3, FCGR3B, FCN1, FGFBP1, FGL2, FMO1, FOSL1, FOXF2, FTH1, FZD10, G0S2, G6PD, GAB2, GALC, GALNT10, GALNT14, GBA3, GCLM, GPC3, GPX2, GPX3, GSDME, GSR,
HBEGF, HERPUD1, HIP1, HMOX1, HOXD1, HP, HSPA1A, HSPA2, HSPA6, HSPA8, HSPH1, HTATIP2, IER5, IFI27, IGFBP1, IGFBP6, IL1R2, IVNS1ABP, JAG2, JCHAIN, JMJD6, KCNJ15, KIAA0930, KLF11, KRT14,
KRT23, KRT6A, LAD1, LAMB3, LAMC2, LARP1, LCN2, MAFB, MATN2, MFAP2, MGLL, MMP10, MMP3, MMP7, MSRB1, MTA1, MTHFD1, MYOF, NCF2, NQO2, NR0B1, NRCAM, NRG1, ODC1, OGDHL,
OXTR, PARVB, PCOLCE2, PCSK1N, PDGFA, PELI1, PFKFB3, PFKP, PFN2, PGD, PHLDA2, PHLDA3, PIP, PIR, PLAAT3, PLAC8, PLBD1, PLIN2, PLIN3, PLLP, PMAIP1, PODXL, PPDPF, PPME1, PPP1R1A,
PRAME, PRR7, PSMD2, PTGS2, PTHLH, PTP4A3, QPRT, RAP2B, RBBP8, RCN1, RGCC, RGS3, RHOB, RNF167, RRAD, RRAGD, RRP12, RRS1, RUBCN, S100A12, S100A2, S100A7, S100A9, SCAMP4, SERPINA1,
SERPINB2, SERPINE1, SERPINH1, SF1, SF3A2, SFN, SIK1, SLC7A11, SLC7A7, SLPI, SMAD3, SOWAHC, SPR, SPRR2B, SPRR3, SQSTM1, STC2, STEAP3, STXBP2, SYNJ2, TAF10, TAX1BP3, TCP1, TICAM1, TKT,
TNFRSF17, TP53I3, TP63, TPBG, TPD52L2, TRIM16, TRIM29, TSPO, TUBB2A, TUBB2B, TUBB6, TXN, TXNRD1, UCHL1, UGDH, UPP1, UTP14A, VCL, VPS28, WWC1, XPOT, ZFAND5, ZW10

Down-regulated or lower (242):
ACKR1, NECTIN3, SFRP1, PTGDS, MANSC1, DHCR24, SLC25A4, SEC14L2, WASHC4, PDK4, GOLT1B, ZBTB18, GPR171, ADGRL4, CENPU, APLNR, REG3A, MMP16, TIPARP, SLC12A2, SCNN1A, ZNF226, GABRA1, RAMP1, ZNF91,
TXNIP, TOP2A, EPS15, RPN2, NUSAP1, BET1, LGALS1, OLFM4, CCN3, ITPR1, LEPR, PYROXD1, CPA3, TBC1D31, GNAS, CCN1, DSP, HERC6, CANT1, ME3, SOX11, CCR7, PLA2G7, TLR4, GPRASP1,
STUB1, AQP4, TFF3, NBL1, SMPDL3A, CHGA, MT1M, P4HB, SELENOW, C7, IFI44L, CDC7, MED21, FUCA1, IL33, IL7R, PEG10, CIB1, ARPP19, PRMT1, IGFBP2, MARCKSL1, ATOX1, PDGFC, AKAP7,
PSD3, HLF, CLDND1, CSGALNACT1, CTNNA2, NUP85, STMN2, VSNL1, CCNF, DHX40, EIF5A, ADH1B, NREP, CCK, IQGAP2, CXCL12, CCNE2, APOLD1, PLPP1, CCL19, NPY, ATP8B4, NFATC3, COPS7A, CXCL13,
GLUD1, GRIA2, ARHGAP29, UBL3, RNF43, SLC25A14, ING4, ENC1, COG2, BCAP29, CXADR, GTF3A, FOXF1, SIGLEC1, CYBRD1, FUBP1, OLR1, PLCL1, ITK, TRMT5, IKZF1, BMI1, PLXND1, RAB20, HOPX,
DES, LRRC40, SYBU, CCL21, PLVAP, APLP2, GSTT2, CYP2E1, LGR5, ARF3, NIPSNAP2, SCD5, GANAB, KRAS, HMGB1, BTBD3, ADAMDEC1, ARL6IP5, SLC4A4, TPSAB1, NR2F1, ST6GALNAC5, PDLIM3, RGS7, PITPNC1,
RGS13, ARHGAP6, ADAMTS5, COL11A1, PEX2, TSC22D1, CDH6, CPS1, CHCHD7, CHMP4A, FGFR3, ZFPM2, BEX1, FGF13, CD44, CLIC5, REG1A, TSPAN13, TARP, IFITM3, SLC15A2, EGR3, MSMB, PLCB1, LDB2,
AOX1, DLD, TCF4, SVEP1, IGFBP5, TMT1A, LRRN3, SLC38A2, SOX9, MT1G, PPP2R3C, DNAJA3, APOC1, SPARCL1, TNC, KRT81, MT1E, ALOX15B, NR3C1, GABRP, NPTX1, NEK2, DNAJB6, TSPAN5, COX7A1,
MYBPC1, ADARB1, DEPTOR, MLF2, TPSB2, ABAT, PROM1, XYLT1, ADAM28, PLP1, FABP4, ATP5PD, NFIB, CPM, SC5D, POLR1D, EFNB2, BAALC, PHACTR2, UBL5, ERGIC2, DPM3, SLC1A3, ASCL1, LRIG1,
POLR2J, DCXR, MRPS7, SNAP25, LMO3, ZNF277, ATP5MF, LDOC1, LGR4, C3, ZNF22, NPIPB3, PDE1A, MYOT, SMYD2, CNOT8, NCAM1

Gene list: Sappanone-A
